Gene set: BTRC
Species: Homo sapiens
Database: Harmonizome dataset CM4AI KOLF21J CRISPRi Gene Perturbation Atlas
Description: beta-transducin repeat containing E3 ubiquitin protein ligase. This gene encodes a member of the F-box protein family which is characterized by an approximately 40 amino acid motif, the F-box. The F-box proteins constitute one of the four subunits of ubiquitin protein ligase complex called SCFs (SKP1-cullin-F-box), which function in phosphorylation-dependent ubiquitination. The F-box proteins are divided into 3 classes: Fbws containing WD-40 domains, Fbls containing leucine-rich repeats, and Fbxs containing either different protein-protein interaction modules or no recognizable motifs. The protein encoded by this gene belongs to the Fbws class; in addition to an F-box, this protein contains multiple WD-40 repeats. The encoded protein mediates degradation of CD4 via its interaction with HIV-1 Vpu. It has also been shown to ubiquitinate phosphorylated NFKBIA (nuclear factor of kappa light polypeptide gene enhancer in B-cells inhibitor, alpha), targeting it for degradation and thus activating nuclear factor kappa-B. Alternatively spliced transcript variants have been described. A related pseudogene exists in chromosome 6. [provided by RefSeq, Mar 2012] (NCBI Entrez Gene Database, 8945)
Set type: gene perturbation
Association: gene-gene perturbation associations by differential expression of gene A following perturbation of gene B
Measurement: gene expression by RNA-seq

Increased expression (209):
SCNN1D, SQOR, TMEM31, B4GALNT1, KCNH3, RP1, TACSTD2, PAPOLB, HAPLN1, BTNL8, PTH2, C1QL3, NR0B1, CAPSL, C11orf16, COL20A1, SLC6A1, NPY, NRSN1, HIGD1C, ZC2HC1B, GPR150, ITGBL1, PDIA2, ZNF99,
MEP1A, PLEKHG7, GJB2, TNFSF15, PGBDF, UNC13C, PDE6C, CDH5, TRIM10, UCP3, HMX3, CPLX3, MUC20, LRRIQ4, TCP11, TRIM42, CLEC5A, TTLL2, TMEM217, CACNG1, SP7, DIRAS2, OPRL1, GDNF, LILRB3,
UCP1, CD69, ETV2, FPR2, ACTL8, WNT16, TMPRSS6, CIROZ, OR6F1, TRPC7, VN1R2, CCDC198, TBXT, PLPP4, JAML, TMEM273, ODAPH, SEPTIN12, H3C3, RHEX, IRF2-DT, LY6S-AS1, DYNLRB2, SLC22A8, MLANA,
ACOT4, PCDHA6, RHOXF2, IFIT2, CCDC17, ANKRD40CL, BBS5, CALCA, CATSPERD, HAPLN2, TPTE, C1QL2, FGFBP1, LRRC72, MOV10L1, CCDC42, CSAG2, TBC1D3I, NMUR2, SULT2A1, OR8H2, SLITRK6, ANKS4B, PPEF2, VTCN1,
CRYBA1, CHRM4, GFRAL, DMRT1, OR14A16, NT5C1B, CD80, CD86, AMER3, CARD6, KLHL1, APOC4, RBMXL3, RANBP3L, TBXA2R, EMX2, GLYATL3, DRD4, PCDHGA4, PMP2, VWA3B, TEKT2, HCAR3, NKX6-2, HAND1,
TMEM215, PCDHGB1, BOD1L2, C22orf31, MNX1, PRG2, CD37, CLCF1, SLC36A2, GOLGA8R, PHOX2A, ITGAM, SLC22A9, PADI3, LRRN4, KRTAP5-2, THEM5, GPR146, RIPK3, KCNA1, GJB6, FOXP3, GREM1, HEPN1, SERPINB3,
FBXL7, FSTL4, TOMM20L, USP54, NHEJ1, CENPU, GPI, ZNF3, EBF2, PDCL2, SCARA5, FAM107B, C3orf52, TAF1A, CDC5L, RPUSD2, CBLB, GLI1, MCUB, CITED1, MARK4, SPINT4, LDHD, ASB2, SLC2A5,
SMIM10, ZNF627, ABCB10, TMC4, CUL1, ETNPPL, NEK8, CD8A, GALNT16, TRIB2, PAFAH1B1, TIMCC, TRIM35, CEP57, SRRT, MOSPD3, TMA16, LAMB2, NDN, AIG1, NECTIN3, YPEL5, CLTC, REEP3, FBXO44,
AFTPH, GLMN, SLFNL1, RRAS2, SCN5A, FGGY, PAAF1, CAMKV, PDE4A

Decreased expression (99):
- CLC (Charcot-Leyden crystal galectin)
- C1QTNF12 (C1q and TNF related 12)
- ALX3 (ALX homeobox 3)
- RAMP3 (receptor activity modifying protein 3)
- DRICH1 (aspartate rich 1)
- C1QTNF7 (C1q and TNF related 7)
- FAM131C (family with sequence similarity 131 member C)
- FBXW12 (F-box and WD repeat domain containing 12)
- LGALS3 (galectin 3)
- DDX43 (DEAD-box helicase 43)
- C11orf86 (chromosome 11 open reading frame 86)
- FRMPD2 (FERM and PDZ domain containing 2)
- KCNK15 (potassium two pore domain channel subfamily K member 15)
- NPPC (natriuretic peptide C)
- HCRTR1 (hypocretin receptor 1)
- BTC (betacellulin)
- SERPINE1 (serpin family E member 1)
- OSGIN1 (oxidative stress induced growth inhibitor 1)
- ASPA (aspartoacylase)
- RGS11 (regulator of G protein signaling 11)
- GABRB1 (gamma-aminobutyric acid type A receptor subunit beta1)
- UTS2B (urotensin 2B)
- TEX12 (testis expressed 12)
- HLA-DOB (major histocompatibility complex, class II, DO beta)
- LY96 (lymphocyte antigen 96)
- SCNN1B (sodium channel epithelial 1 subunit beta)
- TERB1 (telomere repeat binding bouquet formation protein 1)
- PRM1 (protamine 1)
- H2BC4 (H2B clustered histone 4)
- USP46 (ubiquitin specific peptidase 46)
- CLUL1 (clusterin like 1)
- CEBPG (CCAAT enhancer binding protein gamma)
- MYH3 (myosin heavy chain 3)
- STRC (stereocilin)
- GPR12 (G protein-coupled receptor 12)
- C5orf47 (chromosome 5 open reading frame 47)
- RNF130 (ring finger protein 130)
- HSD17B1 (hydroxysteroid 17-beta dehydrogenase 1)
- OR52A1 (olfactory receptor family 52 subfamily A member 1)
- PNMT (phenylethanolamine N-methyltransferase)
- MYD88 (MYD88 innate immune signal transduction adaptor)
- NRBP2 (nuclear receptor binding protein 2)
- BTRC (beta-transducin repeat containing E3 ubiquitin protein ligase)
- NDUFS5 (NADH:ubiquinone oxidoreductase subunit S5)
- CCDC74A (coiled-coil domain containing 74A)
- WDR27 (WD repeat domain 27)
- NUDT17 (nudix hydrolase 17)
- UBP1 (upstream binding protein 1)
- PUS3 (pseudouridine synthase 3)
- REC8 (REC8 meiotic cohesin complex component)
- GPR108 (G protein-coupled receptor 108)
- ZNF398 (zinc finger protein 398)
- CCDC88B (coiled-coil and HOOK domain protein 88B)
- SAXO4 (stabilizer of axonemal microtubules 4)
- ACMSD (aminocarboxymuconate semialdehyde decarboxylase)
- PLAGL2 (PLAG1 like zinc finger 2)
- AR (androgen receptor)
- GCLC (glutamate-cysteine ligase catalytic subunit)
- RCSD1 (RCSD domain containing 1)
- SULT1A3 (sulfotransferase family 1A member 3)
- LYG1 (lysozyme g1)
- RSPH6A (radial spoke head 6 homolog A)
- SLA2 (Src like adaptor 2)
- ALDH1A2 (aldehyde dehydrogenase 1 family member A2)
- MTRR (5-methyltetrahydrofolate-homocysteine methyltransferase reductase)
- LPAR6 (lysophosphatidic acid receptor 6)
- VENTX (VENT homeobox)
- FAM177A1 (family with sequence similarity 177 member A1)
- SLC5A2 (solute carrier family 5 member 2)
- TMEM81 (transmembrane protein 81)
- ARL16 (ARF like GTPase 16)
- NOS2 (nitric oxide synthase 2)
- FGFR3 (fibroblast growth factor receptor 3)
- WWC1 (WW and C2 domain containing 1)
- ABHD2 (abhydrolase domain containing 2, acylglycerol lipase)
- SUGP1 (SURP and G-patch domain containing 1)
- NIPAL2 (NIPA like domain containing 2)
- SUMO3 (small ubiquitin like modifier 3)
- ZNF644 (zinc finger protein 644)
- ITM2C (integral membrane protein 2C)
- ANKUB1 (ankyrin repeat and ubiquitin domain containing 1)
- SMCO2 (single-pass membrane protein with coiled-coil domains 2)
- OVCH2 (ovochymase 2)
- DAP3 (death associated protein 3)
- UBE2M (ubiquitin conjugating enzyme E2 M)
- LRRCC1 (leucine rich repeat and coiled-coil centrosomal protein 1)
- SUPT20H (SPT20 homolog, SAGA complex component)
- EVA1A (eva-1 homolog A, regulator of programmed cell death)
- NDUFV3 (NADH:ubiquinone oxidoreductase subunit V3)
- ARHGEF37 (Rho guanine nucleotide exchange factor 37)
- DHX57 (DExH-box helicase 57)
- EEFSEC (eukaryotic elongation factor, selenocysteine-tRNA specific)
- KAT5 (lysine acetyltransferase 5)
- VCP (valosin containing protein)
- DPH5 (diphthamide biosynthesis 5)
- SMC4 (structural maintenance of chromosomes 4)
- YBX1 (Y-box binding protein 1)
- PPP1R8 (protein phosphatase 1 regulatory subunit 8)
- TSPOAP1 (TSPO associated protein 1)
